# H2A Isoforms Interplay Wi38 Siphf14-Sisirt1 GSE131576 1

Organism: Homo sapiens
Source: Enrichr library RNAseq Automatic GEO Signatures Human
Set type: genes differentially expressed between conditions of a GEO RNA-seq study

Up-regulated or higher (250):
ABCB1, ABCC10, ACP5, ACVRL1, ADAM19, AFF3, AGO2, AGPAT3, AK3, APOL6, AREG, ARID3A, ARRDC4, ARSI, ARVCF, ATXN7L3, BBC3, BDKRB2, BLVRB, BMP2, BRPF3, BTG2, C1QTNF5, CABLES1, CACNB3,
CARD16, CASP1, CBLB, CBX6, CCDC102B, CCDC3, CCDC68, CD276, CDC50A, CFH, CHAC1, CHST2, CLIP2, COL16A1, COL18A1, COL27A1, COL3A1, COL4A1, COL5A2, COL6A2, COMMD5, CPEB4, CSTB, CTSD, CYGB,
DAB2IP, DAPK3, DHCR7, DIXDC1, DLG3, DLL4, DNAI3, DPP3, DPY19L4, DVL2, EEIG1, EFNB1, EGLN2, EHD2, ELMO2, EPHA4, ERG28, FAM43A, FBXO28, FDXR, FER1L6, FGL2, FLCN, FMNL2, FNDC3A,
FOXRED2, FZD1, GAL3ST4, GASK1B, GBA1, GBP2, GDF15, GDNF, GJA1, GLIPR2, GLMP, GNA13, GNG2, GPR37, GRN, HEXA, HMGCS1, HMOX1, HSPA2, HSPB6, IDI1, IER5L, IL1R1, ILRUN, IMPA2,
INSC, IQSEC1, IRAK1, JADE3, JAG1, JAZF1, JCAD, JUND, KALRN, KANK1, KANK2, KIAA0513, KITLG, KLF3, KLF4, L3MBTL3, LEF1, LOXL3, LPCAT1, LYPD1, MAMDC2, MANBA, MAP1B, MAP3K11, MAP3K5,
MAST2, MAST4, MATCAP1, MDK, MEX3D, MFN2, MGAT4B, MIB1, MICALL2, MLXIP, MMP14, MMP17, MOV10, MSC, MSRB3, MTCL2, MVD, MYO9B, NCR3LG1, NDUFC2, NPAS2, NPTN, NQO1, NR2F1, PAMR1,
PAPPA, PCYT2, PELI2, PHLDA3, PHLDB1, PIDD1, PITPNM2, PKDCC, PLCB3, PLEKHO1, PLIN2, PLOD3, PLTP, PLXNB1, POSTN, PPP1R3G, PPT1, PRICKLE2, PRKCE, PRR16, PRRX1, PTGS2, PTP4A1, PTPN12, PURB,
RAB11B, RAB23, RAB3IL1, RAP2B, RAPGEF5, RASSF2, RASSF3, RFLNB, RHOQ, RIMS2, RIPOR3, RXRA, SALL1, SECISBP2L, SERPINE2, SESN1, SESN2, SKAP2, SLC23A2, SLC26A6, SLC35B3, SLC35D1, SLC7A11, SLC9A1, SLITRK6,
SMAD7, SMIM29, SMOX, SMPDL3A, SNAI2, SNN, SOCS2, SOD3, SPIRE1, SPON2, SRPX, STIM2, SVIL, SYNM, TANC1, TBC1D8, TBCEL, TBX3, TBXAS1, TCAF1, TDRP, TEAD2, TLK1, TMEM35A, TMEM51,
TMEM8B, TMOD1, TOX, TP53I3, TPBG, TRAF4, TRIAP1, TRIB1, TRIM3, TSHZ1, TSPAN4, TSPAN9, TUBB3, TXNIP, UBASH3B, VAT1, VWCE, WDR81, WEE1, XPC, ZBTB18, ZBTB20, ZDHHC20, ZNF469, ZNF532

Down-regulated or lower (250):
ABI2, ADAM9, ADAMTSL1, ADARB1, ADK, AFAP1, AFF4, AK4, AKIRIN1, ANKRD13A, ANP32E, AOX1, APAF1, API5, ARL5A, ARL6IP1, ARPC1A, ASPH, ATL3, ATP11C, ATP2B4, ATP6V0E1, ATP8B1, BASP1, BICD2,
BMAL2, BNIP3, BNIP3L, BPNT2, BROX, BZW2, CADM1, CALM2, CALU, CAMK2N1, CASS4, CCBE1, CCDC50, CD44, CDC42EP3, CDH4, CDK6, CFL2, CHIC1, CLDN11, CMTM6, CPA4, CPED1, CRIM1, CRLS1,
CUL2, CYP2U1, DARS1, DDAH1, DKK1, DOCK5, DPF3, DPY19L1, DPY30, DSEL, EFCAB14, EFHD2, EFNB2, EIF4EBP2, ELK4, ENO1, EPB41L5, EPG5, ERLIN2, ERRFI1, ESR1, EVI5, EZR, FAM234B, FAM3C,
FKTN, FST, FSTL1, FYCO1, FZD6, G3BP2, GALNT1, GALNT15, GALNT2, GALNT7, GANAB, GAS6, GET3, GFRA1, GINM1, GLT8D2, GM2A, GPI, GPR176, GPR180, GPRC5A, GREM1, GXYLT1, H2AZ2, H4C2,
H4C4, HECA, HELLS, HIF1A, HS2ST1, IL6, ITGA4, KATNAL1, KCTD3, KIF5B, KLF12, KRT80, LAMB3, LDHA, LIMD1, LRRC58, MAMLD1, MAN2A1, MARCHF8, MASP1, MBOAT2, MBTPS1, MCM6, MEST, MICU3,
MINDY2, MOB3A, MRPS10, MYL12A, MYO10, MYPN, NAA25, NACC2, NADK, NCEH1, NDFIP2, NDUFA12, NEDD4L, NF2, NIPA1, NIPAL3, NLN, NLRP10, NME4, NR1D2, NRIP1, NTN4, NUCKS1, NUFIP2, OR10Y1P,
OSTM1, PALS1, PEA15, PERP, PGK1, PHF14, PIGK, PIK3CD, PKD1L1, PKP4, PLCB4, PLOD2, PLP2, PM20D2, POMK, POPDC1, PPFIA4, PPL, PPP3R1, PRKAR2A, PRKCA, PRPS2, PSG11, PSG5, PSG9,
PSMA6, PTDSS1, PTPN9, PTPRQ, R3HDM1, RAB30, RAP2A, RP11-572P18.1, RP2, S100A4, SCARB2, SCN9A, SEC22C, SEMA7A, SERBP1, SERPINB7, SERPINE1, SFXN1, SGMS1, SGMS2, SLC16A7, SLC25A24, SLC25A4, SLC30A5, SLC35B4,
SLC41A2, SLC7A1, SLC9A6, SLC9A7, SMAP1, SMIM3, SMURF2, SNTB1, SOCS4, SPATS2L, SPCS3, STEAP3, SUCO, TAF13, TAF9B, TFRC, TGFB2, TGFBI, TIMM23, TJP1, TMBIM6, TMEM245, TMEM64, TMOD2, TMTC3,
TMX1, TNPO1, TPI1, TRAM2, TRIM55, TRIM58, TSC22D2, TTBK2, TVP23B, TXNDC5, UAP1, UBE2J1, UBE4A, UGCG, UHMK1, USP44, VPS54, VSIR, VTI1B, XPO6, ZBED6, ZC3H11A, ZC3H7B, ZHX3, ZZZ3

Study: GSE131576
